Organism: Homo sapiens
Source: Enrichr library L1000 Kinase and GPCR Perturbations
Set type: genes differentially expressed after knockdown, knockout, mutation or overexpression of the named gene
Resource: https://clue.io/

Up-regulated or higher (300):
OPRK1, METRN, RAB3A, NDUFAF5, HNF4G, ZCCHC14, BRSK2, AKAP5, PPP2R5E, GLRA1, RNPS1, CFAP68, TRPV5, TBX6, TRPC5, IL5RA, ELL, ADGRB1, ATXN7L1, RBBP9, HGC6.3, H4C13, C14ORF56, CELF3, CABP1,
GJA5, RAD52, ADCY9, ATP1B4, ADCY2, GPR4, CACNA1E, MIP, RXFP3, PHF20L1, SSTR5, MGAT3, PCDH11X, IFT38, HOXA3, RHOT2, H4C1, MAPK11, CTIF, SEMG2, CDH15, TSC2, CACNA1B, ZNF335, NCOR2,
CYSLTR1, EXTL1, SYT5, MECP2, CFAP43, NR2F6, BTC, INSL5, GDNF, FOXB1, CDH9, EXOSC1, ACOXL, SLC4A5, RNF146, KLHL24, IGSF9B, RAB9BP1, OSBPL7, DUSP21, ZBTB33, PAX3, ZNF80, PRLH, SNTB2,
CNGB1, AKIRIN2-AS1, DVL2, RHO, GLRA3, SMAD6, NPPC, PCDHB8, ANKMY1, SOCS1, MC1R, GPC1, PSG11, SH3BP2, CARD14, SCNN1D, DPYSL4, ALX4, LRRC23, IFT54, KCNV1, GP5, ZBTB10, RIF1, LRIT1,
VAV1, SOX4, NEU2, TNRC6B, FABP2, AP4M1, MCF2L-AS1, MAGEB3, CCDC93, DLGAP2, KIFC3, SRC, MXD4, MYO15A, CTAGE11P, NPHP1, LOC100130354, CRACDL, NPY6RP, MROH9, DRD3, FN3K, MAP2K7, REX1BD, DLG4,
LTB4R2, CRHR1, COLQ, PLEKHH3, CHD5, DAGLA, ACHE, FSCN2, GLP2R, SSUH2, KIF25-AS1, FLJ13224, GPX5, PPARD, PCDHA10, HEXA-AS1, MAPK4, PDIA2, RFX1, H2AC15, NPHP4, CLCN7, ZNF701, KNL1, CASP3,
VENTXP1, ZNF287, RTEL1, UBE2I, HMHB1, RORB, AKAP8L, SLC38A7, KMT5A, HOXA6, OGFR, TAOK2, TTC22, OR2H1, CREBBP, SLC12A4, RAB40C, ITFG2, H6PD, MTUS2, SOX2, SOS2, FOXD2, LOC100294145, CCDC82,
GNAS, SLC4A10, EPHB4, ADRA1A, ZFTRAF1, PCDHB17P, IGH, P2RX2, TNP2, ADAM3A, OR3A1, PLCH2, MAU2, SMAD9, OR10H2, USP34, FKRP, SAFB, FAM90A1, CMA1, DNAJC4, TNPO2, CR1, TTYH1, MGRN1,
RGS6, TEX28, KIF1A, LINC00474, C5AR2, RPS16, HLA-DOA, SNPH, YTHDC1, PPEF2, CRYBA1, SHC3, AP5Z1, GFOD3P, LILRB5, SBF1, DOHH, SLC6A2, ST3GAL4, FEM1B, CFAP410, ELAVL3, LCOR, RSF1, IGLV6-57,
PRPF31, LINC01963, ZBTB14, CNNM1, STAMBPL1, TTTY2, STUB1, HTR1F, MAPRE2, MATN4, TELO2, ZNF428, FBXL18, DRC11, LCAT, FAM182A, C1orf35, FOXC2, SLC25A42, IL17A, PRX, ROS1, CHRNA4, RARS2, ATP2B3,
OR2J2, PRDM9, NOVA2, PCDHGA11, GJA9, PFKFB4, ZNF355P, UBXN4, AP2A2, PTTG2, PLXNB2, PDE6B, TLX2, RAB6B, IDUA, IQCE, GPR45, RAD21L1, P2RX3, KCNK13, GFRA2, BEND5, VPS53, PBRM1, GPR135,
GRIN2C, ZNF696, GNAI1, DKKL1, WNT6, CSNK1D, BRD1, UTF1, EFNA2, SSTR1, PSD, LY6G6E, DELEC1, PHF24, PTH, TLL1, GNAT1, ZNF157, IGHV5-78, CDKN2D, NEUROG3, PLOD3, GABBR2, ELOA2, ADAMTS20

Down-regulated or lower (300):
AAR2, ACRV1, ACSBG2, ACSM1, ADAM20, ADAM5, ADCK2, ADRB1, AFF3, AKAP6, ALOXE3, ANGEL1, AOC2, APOL5, ARFIP2, ARHGAP28, ARL4D, ARR3, ARSF, ART1, ASIC1, ATP5MC2, B4GALT1, BDKRB1, BLVRA,
BRF2, BTF3, BUD31, C11orf16, CACNA1S, CASZ1, CAV3, CBL, CCDC28B, CCDC30, CCNI, CCNT1, CCR4, CCT8, CD5, CD58, CDADC1, CEP15, CEP41, CFAP70, CHRM2, CHRNB3, CLCN5, CNGB3, CNR2,
COA1, COMMD9, CRABP2, CRYBG2, CST8, CYP4A11, DGCR11, DHDDS, DHRS7, DIAPH3, DNAH17, DNAJB12, DPH5, DR1, DRD2, ECH1, EDA, EEF1A1, EEF1B2, EIF2B3, ERCC8, ETV3, EYA3, FAM120A, FAM204A,
FLRT1, FRMD8, FSHR, G6PC2, GABRR1, GART, GCGR, GDF5, GEMIN8, GJB4, GJD2, GNRH2, GPATCH4, GPR12, GRK4, GSN-AS1, GSTT4, GTPBP1, GUCA1B, HAP1, HDGF, HOXB5, HOXC5, HPX, HSD17B3,
HSPB1, HTR1A, HTR6, IAPP, IDI2-AS1, IFNA14, IFNA17, IFNA2, IFNA21, IFNA7, IHH, IL1RAPL2, INE1, IQCB1, IRF5, ITGAE, KANSL3, KCNMB2, KIAA0509, KIT, KLHL23, KRT38, KRT9, KYAT1, LINC01558,
LMAN1L, LOC100507284, LRRC20, LUZP4, LY6G5C, MAP2K5, MAP3K10, MAPKAPK3, MC5R, MIF, MMP25, MOGAT2, MPL, MRPL17, MRPL22, MRPL39, MRPS16, MRPS7, MRTFA, MTHFD2, MTMR8, MTNR1A, MYCBP, MYH15, MYT1,
NDUFA2, NECAB2, NECTIN1, NKRF, NPAP1, NPPA, NSUN7, NUDT7, NUP85, OCLM, ODAD2, ODF1, OR12D3, OR1F1, OR1G1, OR2S2, OR7C2, P2RY4, PACC1, PCBD1, PCDHA2, PCDHA9, PCDHGB6, PDE12, PEX7,
PI15, PIGF, PKDREJ, PLA2G3, PLAAT2, PLSCR2, PML, POLDIP2, POLG, PPIA, PPP2R1B, PRAMEF10, PRAMEF11, PRDM5, PRKACG, PROP1, PSME3, RBFA, RDH8, RHCE, RIOK2, RNF39, RNF8, RPA4, RPAP1,
RPL10A, RPL12, RPL13A, RPL14, RPL17, RPL19, RPL23A, RPL24, RPL27, RPL28, RPL29, RPL3, RPL30, RPL32, RPL34, RPL35, RPL36AL, RPL37, RPL39, RPL4, RPL41, RPL5, RPL7, RPL7A, RPL9,
RPLP0, RPLP1, RPLP2, RPS10, RPS13, RPS15, RPS15A, RPS18, RPS19, RPS23, RPS24, RPS27, RPS27A, RPS29, RPS3A, RPS4X, RPS6, RPS6KA6, RPSA, RUNX2, SAP30L, SCGB1D1, SCLY, SDHB, SGK2,
SHBG, SIRPB1, SKAP1, SLC1A7, SLC25A17, SLC25A46, SLC39A2, SLC39A9, SMCP, SMG6, SMIM2, SNAPC3, SNX29, SPDEF, SPMAP2, SPTBN5, STX17, SUV39H1, SYDE1, TAAR3P, TARBP2, TBL2, TCF12, TEX13A, TFIP11,
THRB, TPT1, TPT1P8, TRPC7, TRPM3, TSPY1, TXNRD2, TXNRD3, UBE2D4, UCP3, ULBP1, UNC93A, VANGL1, VDAC1, VDAC2, VPS13A, WDR77, XYLB, YIF1B, ZCCHC4, ZKSCAN3, ZNF197, ZNF280B, ZNF484, ZNF79

Set: MAPKAPK3 knockdown 96h MCF7
